Organism: Homo sapiens
Source: Harmonizome dataset Carcinogenome Chemical Perturbation Carcinogenicity Signatures
Set type: small molecule perturbation
Association: gene-small molecule perturbation associations by differential expression of gene following small molecule perturbation
Measurement: gene expression by L1000 assay

Increased expression (34):
- AGL (amylo-alpha-1,6-glucosidase and 4-alpha-glucanotransferase)
- NR3C1 (nuclear receptor subfamily 3 group C member 1)
- SPAG4 (sperm associated antigen 4)
- AMDHD2 (amidohydrolase domain containing 2)
- UBR7 (ubiquitin protein ligase E3 component n-recognin 7)
- ACAA1 (acetyl-CoA acyltransferase 1)
- PDGFRL (platelet derived growth factor receptor like)
- APBB2 (amyloid beta precursor protein binding family B member 2)
- HBA1 (hemoglobin subunit alpha 1)
- SNCA (synuclein alpha)
- SIX1 (SIX homeobox 1)
- FHL2 (four and a half LIM domains 2)
- ALDOC (aldolase, fructose-bisphosphate C)
- VAMP7 (vesicle associated membrane protein 7)
- LGMN (legumain)
- CRY2 (cryptochrome circadian regulator 2)
- DNMBP (dynamin binding protein)
- CASP7 (caspase 7)
- YBX3 (Y-box binding protein 3)
- ZC2HC1A (zinc finger C2HC-type containing 1A)
- BNIP2 (BCL2 interacting protein 2)
- DHX57 (DExH-box helicase 57)
- DHRS2 (dehydrogenase/reductase 2)
- INSIG1 (insulin induced gene 1)
- DYNC1H1 (dynein cytoplasmic 1 heavy chain 1)
- PKIA (cAMP-dependent protein kinase inhibitor alpha)
- SOAT2 (sterol O-acyltransferase 2)
- COMP (cartilage oligomeric matrix protein)
- EFR3A (EFR3 homolog A)
- SPG11 (SPG11 vesicle trafficking associated, spatacsin)
- ACAP2 (ArfGAP with coiled-coil, ankyrin repeat and PH domains 2)
- ACADM (acyl-CoA dehydrogenase medium chain)
- ISLR (immunoglobulin superfamily containing leucine rich repeat)
- SPAG1 (sperm associated antigen 1)

Decreased expression (66):
PCNA, HSPA8, CNDP2, IARS2, CIAPIN1, PFN1, PPP2R5E, KRT14, CAB39, NLRP4, JMJD6, UFM1, ALDH7A1, C1QBP, PRPSAP1, POLR2I, RPL38, HSPA1A, GRWD1, B4GALT2, TWF2, NME2, ARPC5L, ZNF446, TSPOAP1,
TUBA4A, EIF3G, LAMTOR2, DTD1, EEF1B2, DDIT4, ZNHIT3, CSK, RPS15A, SSR2, RBM34, HSPH1, IDH3B, EIF3H, CNIH4, MUS81, TMEM47, TBCC, HSP90AA1, RGS2, TOMM20, SNX6, DDRGK1, DNAJC4, ATP8B1,
TMEM230, ZNF426, MRPS31, DNAJA1, RPL3, KANSL1L, OSGEPL1, CAB39L, RPL21, BGLAP, HSPD1, HSPE1, RPS7, RPL39, ACTG1, ZNF665

Gene list: CRCGN016_MCF10A.TP53.M_24H:N23
medroxyprogesterone 33.04 um perturbation at 24 h in MCF10A.TP53.M (Carcinogenome)
